Organism: Homo sapiens
Source: Enrichr library LINCS L1000 Chem Pert
Set type: genes differentially expressed after treatment with a drug or compound
Resource: https://clue.io/

Up-regulated or higher (82):
EGFR, ADCY2, GPD2, CCL25, MKNK1, CDC42EP1, EPOR, ADD3, MNAT1, GNG5, DSE, CROCC, CRTC1, DICER1, ADH5, CTF1, SNCA, GRID2, TRIM13, CBLL1, FAM149B1, DRD2, ANK2, CDHR1, B3GNT1,
ALDH4A1, ITSN2, ABCA4, GATA3, HNF4G, DBH, KIF5C, SLC27A3, NOX4, GAR1, COQ8A, CDH3, MAIP1, ATP11A, BMP3, ASRGL1, HSD17B11, CD47, EDA, KDM4A, UBQLN2, GYS1, VIPAS39, DCAF10, FUBP1,
DAPK1, FBXL12, POLE2, ZSCAN32, NOP14-AS1, GTSE1, NR3C1, CYP2W1, FZD9, UBE2C, JMJD7, CEP76, IL13RA1, HNRNPDL, RBM15B, MICALL1, DYNC2LI1, SYNE2, C2CD5, PTK2B, DNMT3L, PPARG, NOS3, GLUL, CPA4,
IFNAR1, ANXA2P2, FBXO9, ITPR2, RHEB, THAP11, PCDH7

Down-regulated or lower (73):
- RPL23AP7 (ribosomal protein L23a pseudogene 7)
- BRD3OS (BRD3 opposite strand)
- ITGA2B (integrin subunit alpha 2b)
- EED (embryonic ectoderm development)
- MAP2K3 (mitogen-activated protein kinase kinase 3)
- PPID (peptidylprolyl isomerase D)
- LMAN2L (lectin, mannose binding 2 like)
- DTNB (dystrobrevin beta)
- TGM1 (transglutaminase 1)
- LOC440434
- CLCN7 (Cl-/H+ antiporter 7)
- NAXD (NAD(P)HX dehydratase)
- BATF (basic leucine zipper ATF-like transcription factor)
- CLDN11 (claudin 11)
- ACSL5 (acyl-CoA synthetase long chain family member 5)
- NCK2 (NCK adaptor protein 2)
- DNTTIP2 (deoxynucleotidyltransferase terminal interacting protein 2)
- ATN1 (atrophin 1)
- C6orf62 (chromosome 6 open reading frame 62)
- AIMP2 (aminoacyl tRNA synthetase complex interacting multifunctional protein 2)
- MBOAT7 (membrane bound acylglycerophosphatidylinositol O-acyltransferase MBOAT7)
- DHX29 (DExH-box helicase 29)
- CBFA2T2 (CBFA2/RUNX1 partner transcriptional co-repressor 2)
- NALF2 (NALCN channel auxiliary factor 2)
- DPF2 (double PHD fingers 2)
- HPCA (hippocalcin)
- DNAI2 (dynein axonemal intermediate chain 2)
- EPHX2 (epoxide hydrolase 2)
- NOTCH1 (notch receptor 1)
- ASMT (acetylserotonin O-methyltransferase)
- GPR65 (G protein-coupled receptor 65)
- CDC14A (cell division cycle 14A)
- AOX1 (aldehyde oxidase 1)
- ANO10 (anoctamin 10)
- ASCL1 (achaete-scute family bHLH transcription factor 1)
- CRK (CRK proto-oncogene, adaptor protein)
- PEX11A (peroxisomal biogenesis factor 11 alpha)
- HLA-DMA (major histocompatibility complex, class II, DM alpha)
- SNHG20 (small nucleolar RNA host gene 20)
- CRISP3 (cysteine rich secretory protein 3)
- ATP6V1F (ATPase H+ transporting V1 subunit F)
- AAK1 (AP2 associated kinase 1)
- ITGA2 (integrin subunit alpha 2)
- STX1A (syntaxin 1A)
- XBP1 (X-box binding protein 1)
- ARHGAP28 (Rho GTPase activating protein 28)
- BCL6 (BCL6 transcription repressor)
- BHMT2 (betaine--homocysteine S-methyltransferase 2)
- CA12 (carbonic anhydrase 12)
- ADAM17 (ADAM metallopeptidase domain 17)
- DRAM1 (DNA damage regulated autophagy modulator 1)
- DSG2 (desmoglein 2)
- EIF4B (eukaryotic translation initiation factor 4B)
- RPL39L (ribosomal protein L39 like)
- FKBP14 (FKBP prolyl isomerase 14)
- ID4 (inhibitor of DNA binding 4)
- DYRK1B (dual specificity tyrosine phosphorylation regulated kinase 1B)
- IFNA2 (interferon alpha 2)
- ATRX (ATRX chromatin remodeler)
- EP400 (E1A binding protein p400)
- ANKRA2 (ankyrin repeat family A member 2)
- ZNF329 (zinc finger protein 329)
- BCL2 (BCL2 apoptosis regulator)
- IFT81 (intraflagellar transport 81)
- IL16 (interleukin 16)
- PLEKHH3 (pleckstrin homology, MyTH4 and FERM domain containing H3)
- APOA1 (apolipoprotein A1)
- GP2 (glycoprotein 2)
- LOC440792
- STK39 (serine/threonine kinase 39)
- BEND5 (BEN domain containing 5)
- OPLAH (5-oxoprolinase, ATP-hydrolysing)
- ITCH (itchy E3 ubiquitin protein ligase)

Gene set: CPC006 MDST8 6H-ro 28-1675 ?-160.0
